Set: BCX 1470
Species: Homo sapiens
Database: Enrichr library Proteomics Drug Atlas 2023
Set type: proteins whose abundance changes after treatment with a compound
Resource: https://www.nature.com/articles/s41587-022-01539-0

Up-regulated or higher (149):
- IL17RB (interleukin 17 receptor B)
- ADK (adenosine kinase)
- PARP8 (poly(ADP-ribose) polymerase family member 8)
- ZNF2 (zinc finger protein 2)
- RGPD8 (RANBP2 like and GRIP domain containing 8)
- PLEKHB1 (pleckstrin homology domain containing B1)
- BAIAP3 (BAI1 associated protein 3)
- UBE2C (ubiquitin conjugating enzyme E2 C)
- ZNF57 (zinc finger protein 57)
- ZNF3 (zinc finger protein 3)
- ATF6B (activating transcription factor 6 beta)
- ITPRIPL1 (ITPRIP like 1)
- TMTC2 (transmembrane O-mannosyltransferase targeting cadherins 2)
- KHK (ketohexokinase)
- LDHD (lactate dehydrogenase D)
- KAZN (kazrin, periplakin interacting protein)
- METTL16 (methyltransferase 16, RNA N6-adenosine)
- RNASEH1 (ribonuclease H1)
- TNNI3 (troponin I3, cardiac type)
- AFTPH (aftiphilin)
- DDN (dendrin)
- FAM53C (family with sequence similarity 53 member C)
- CHSY3 (chondroitin sulfate synthase 3)
- MCTP2 (multiple C2 and transmembrane domain containing 2)
- SERPINB8 (serpin family B member 8)
- PIM3 (Pim-3 proto-oncogene, serine/threonine kinase)
- NUDT1 (nudix hydrolase 1)
- NCOA1 (nuclear receptor coactivator 1)
- CCDC167 (coiled-coil domain containing 167)
- SAXO6 (stabilizer of axonemal microtubules 6)
- EXPH5 (exophilin 5)
- TTC38 (tetratricopeptide repeat domain 38)
- ANKRD10 (ankyrin repeat domain 10)
- TROAP (trophinin associated protein)
- SAMD12 (sterile alpha motif domain containing 12)
- NPHP4 (nephrocystin 4)
- SLC45A1 (solute carrier family 45 member 1)
- RFX2 (regulatory factor X2)
- MUL1 (mitochondrial E3 ubiquitin protein ligase 1)
- PPP4R4 (protein phosphatase 4 regulatory subunit 4)
- SRRD (SRR1 domain containing)
- TCP11L1 (t-complex 11 like 1)
- MGLL (monoglyceride lipase)
- TCEA2 (transcription elongation factor A2)
- CDC25A (cell division cycle 25A)
- CCP110 (centriolar coiled-coil protein 110)
- MOCS2 (molybdenum cofactor synthesis 2)
- MAP1A (microtubule associated protein 1A)
- TIMM8B (translocase of inner mitochondrial membrane 8 homolog B)
- TM2D3 (TM2 domain containing 3)
- LARGE2 (LARGE xylosyl- and glucuronyltransferase 2)
- MYO15A (myosin XVA)
- ZKSCAN2 (zinc finger with KRAB and SCAN domains 2)
- BIRC5 (baculoviral IAP repeat containing 5)
- MACC1 (MET transcriptional regulator MACC1)
- PDK2 (pyruvate dehydrogenase kinase 2)
- MSH5 (mutS homolog 5)
- PLA2G6 (phospholipase A2 group VI)
- RNF26 (ring finger protein 26)
- ZRANB1 (zinc finger RANBP2-type containing 1)
- SRCIN1 (SRC kinase signaling inhibitor 1)
- FXN (frataxin)
- KSR2 (kinase suppressor of ras 2)
- CCDC57 (coiled-coil domain containing 57)
- VMA22 (vacuolar ATPase assembly factor VMA22)
- RHBDF1 (rhomboid 5 homolog 1)
- PHLPP2 (PH domain and leucine rich repeat protein phosphatase 2)
- CYP1A1 (cytochrome P450 family 1 subfamily A member 1)
- F5 (coagulation factor V)
- SESN1 (sestrin 1)
- CLSTN3 (calsyntenin 3)
- ADCY10 (adenylate cyclase 10)
- SLC39A6 (solute carrier family 39 member 6)
- MNX1 (motor neuron and pancreas homeobox 1)
- NECAB3 (N-terminal EF-hand calcium binding protein 3)
- G2E3 (G2/M-phase specific E3 ubiquitin protein ligase)
- CHST15 (carbohydrate sulfotransferase 15)
- IRX4 (iroquois homeobox 4)
- TPGS1 (tubulin polyglutamylase complex subunit 1)
- F13A1 (coagulation factor XIII A chain)
- ZNF445 (zinc finger protein 445)
- DNAH14 (dynein axonemal heavy chain 14)
- FGFR1OP2 (FGFR1 oncogene partner 2)
- CUX2 (cut like homeobox 2)
- SEMA7A (semaphorin 7A (JohnMiltonHagen blood group))
- TTC31 (tetratricopeptide repeat domain 31)
- CERCAM (cerebral endothelial cell adhesion molecule)
- PPP1R13B (protein phosphatase 1 regulatory subunit 13B)
- RBM20 (RNA binding motif protein 20)
- FN1 (fibronectin 1)
- MANEAL (mannosidase endo-alpha like)
- GCH1 (GTP cyclohydrolase 1)
- ITGA7 (integrin subunit alpha 7)
- AMZ2 (archaelysin family metallopeptidase 2)
- TOB1 (transducer of ERBB2, 1)
- ELK4 (ETS transcription factor ELK4)
- IFNGR1 (interferon gamma receptor 1)
- NGFR (nerve growth factor receptor)
- B4GALT3 (beta-1,4-galactosyltransferase 3)
- JMJD4 (jumonji domain containing 4)
- GPS2 (G protein pathway suppressor 2)
- TRAF3 (TNF receptor associated factor 3)
- TMEM64 (transmembrane protein 64)
- AMD1 (adenosylmethionine decarboxylase 1)
- KMT2B (lysine methyltransferase 2B)
- IL27RA (interleukin 27 receptor subunit alpha)
- DCAF10 (DDB1 and CUL4 associated factor 10)
- CROCC2 (ciliary rootlet coiled-coil, rootletin family member 2)
- TTC27 (tetratricopeptide repeat domain 27)
- NR1D2 (nuclear receptor subfamily 1 group D member 2)
- LOXL2 (lysyl oxidase like 2)
- STX1A (syntaxin 1A)
- ABCB1 (ATP binding cassette subfamily B member 1)
- TGFB1I1 (transforming growth factor beta 1 induced transcript 1)
- DDT (D-dopachrome tautomerase)
- HECW1 (HECT, C2 and WW domain containing E3 ubiquitin protein ligase 1)
- PLIN2 (perilipin 2)
- TMBIM6 (transmembrane BAX inhibitor motif containing 6)
- SGCB (sarcoglycan beta)
- SIRT3 (sirtuin 3)
- RNF145 (ring finger protein 145)
- KLHL20 (kelch like family member 20)
- PLEKHA4 (pleckstrin homology domain containing A4)
- SMTN (smoothelin)
- POLR3K (RNA polymerase III subunit K)
- EVL (Enah/Vasp-like)
- FAM185A (family with sequence similarity 185 member A)
- TRMO (tRNA methyltransferase O)
- HLA-F (major histocompatibility complex, class I, F)
- FARP2 (FERM, ARH/RhoGEF and pleckstrin domain protein 2)
- AXIN2 (axin 2)
- ZMYM6 (zinc finger MYM-type containing 6)
- CNTLN (centlein)
- CDKN1A (cyclin dependent kinase inhibitor 1A)
- HSD11B2 (hydroxysteroid 11-beta dehydrogenase 2)
- USP33 (ubiquitin specific peptidase 33)
- HINFP (histone H4 transcription factor)
- B4GAT1 (beta-1,4-glucuronyltransferase 1)
- TEN1 (TEN1 subunit of CST complex)
- LTN1 (listerin E3 ubiquitin protein ligase 1)
- ANKRD24 (ankyrin repeat domain 24)
- TNFRSF12A (TNF receptor superfamily member 12A)
- DDX46 (DEAD-box helicase 46)
- RAD52 (RAD52 DNA repair protein)
- SPATA7 (spermatogenesis associated 7)
- TLCD4 (TLC domain containing 4)
- CDCA3 (cell division cycle associated 3)
- CPA4 (carboxypeptidase A4)
- ANO8 (anoctamin 8)

Down-regulated or lower (146):
ABI1 ACVR2A ADCK5 ADIRF ANAPC11 ANGPTL4 ANKS6 ANXA6 APEX2 APLF ARL14EPL ARL6IP4 ASAH1 BAIAP2 BBS10 BCOR BLOC1S6 BMP8A BOK BSDC1 C2CD3 CALHM2 CCDC97 CCDC9B CDK11A
CLASP1 COX20 COX5B CREG1 DNASE2 DOCK11 DYSF FAM133B FAM219B FCSK FHIT FKBPL FKTN FYN GATA6 GGACT GLG1 GPR161 H1-2 H1-4 H1-5 H3C1 HAPLN3 HDAC7 HMCN1
HMGN2 HMGN3 HMGN4 HOXB9 HTD2 HYAL2 IGSF8 ITFG1 LGMN LIMCH1 LIME1 LMBR1 LRP12 LTBP1 LTO1 MBNL2 METRNL MEX3C MKRN3 MRPL13 MRPL22 MRPL30 MRPL34 MRPL54 MRPL57
MRPS18A MSI2 NDUFA3 NDUFB3 NDUFB7 NDUFB9 NEDD8 NKAPD1 NLGN2 NOS1 OTC OTX1 PARD6A PCSK9 PDGFRL PGBD1 PKNOX1 PLEKHG1 PLEKHJ1 PML POFUT3 PPP1R26 PRDM2 PRKAA2 PRRX2
PSMB10 PTMA PTRHD1 PXN QKI RBMX2 REV3L SELENOF SEMA3A SGMS1 SGSH SHC4 SLC16A10 SLC25A37 SLC25A52 SLC41A2 SPTB ST6GALNAC4 SYNE1 TATDN2 TDG TMC4 TMC6 TMEM192 TMEM63A
TMEM87B TMSB10 TNK2 TOR1AIP2 TSSC4 UQCRQ VAMP8 YBX3 ZDHHC20 ZFP62 ZFP64 ZKSCAN4 ZNF16 ZNF22 ZNF226 ZNF268 ZNF362 ZNF428 ZNF490 ZNF548 ZNF740
